Set: LJP008 HA1E 24H-rocilinostat-3.33
Species: Homo sapiens
Database: Enrichr library LINCS L1000 Chem Pert
Set type: genes differentially expressed after treatment with a drug or compound
Resource: https://clue.io/

Up-regulated or higher (56):
AKAP12, ALDH1A3, CAV1, CD52, CEACAM5, CYB561, DHRS7, DLK1, DNAJC12, ESR1, EYA1, FGFR1, FGG, FLRT2, FOXJ3, GPNMB, HMGCR, IGF2BP3, IGFBP2, JARID2, LAPTM4B, LPAR1, MAGEA3, MGST3, MID1IP1,
MMD, MTSS1, MXRA7, MYO1B, NCAM1, NFATC4, NR2F2, NRCAM, NVL, OSR2, PEG10, PHLDA1, RBFOX2, RBP1, RTN2, SCG5, SCGB1D2, SCGB2A2, SLC1A1, SLC2A3, SLC39A8, SPON2, SPP1, TFPI2, TNNT1,
TPD52, TSPAN13, VAT1, VDAC1, WDTC1, ZFP36L1

Down-regulated or lower (38):
- ABI1 (abl interactor 1)
- ACYP2 (acylphosphatase 2)
- ADI1 (acireductone dioxygenase 1)
- CBR3 (carbonyl reductase 3)
- CCL2 (C-C motif chemokine ligand 2)
- CDK2AP1 (cyclin dependent kinase 2 associated protein 1)
- CRIM1 (cysteine rich transmembrane BMP regulator 1)
- CXCL10 (C-X-C motif chemokine ligand 10)
- CXCL11 (C-X-C motif chemokine ligand 11)
- CXCL14 (C-X-C motif chemokine ligand 14)
- CXCL9 (C-X-C motif chemokine ligand 9)
- ERAP2 (endoplasmic reticulum aminopeptidase 2)
- FGFR3 (fibroblast growth factor receptor 3)
- GADD45B (growth arrest and DNA damage inducible beta)
- GBP1 (guanylate binding protein 1)
- GPX3 (glutathione peroxidase 3)
- ITGB4 (integrin subunit beta 4)
- KRT17 (keratin 17)
- LOX (lysyl oxidase)
- MARCKS (myristoylated alanine rich protein kinase C substrate)
- MSRA (methionine sulfoxide reductase A)
- MX1 (MX dynamin like GTPase 1)
- PDGFA (platelet derived growth factor subunit A)
- POSTN (periostin)
- PRNP (prion protein (Kanno blood group))
- S100A2 (S100 calcium binding protein A2)
- SCRG1 (stimulator of chondrogenesis 1)
- SLC4A4 (solute carrier family 4 member 4)
- SLPI (secretory leukocyte peptidase inhibitor)
- SORBS3 (sorbin and SH3 domain containing 3)
- TMEM47 (transmembrane protein 47)
- TNFAIP2 (TNF alpha induced protein 2)
- TRIM2 (tripartite motif containing 2)
- TRIM22 (tripartite motif containing 22)
- USP18 (ubiquitin specific peptidase 18)
- VCAM1 (vascular cell adhesion molecule 1)
- XAF1 (XIAP associated factor 1)
- ZMYND11 (zinc finger MYND-type containing 11)
